EWSR1_KD_GDS4962_468_human_Ewing sarcoma and prostate cancer
Homo sapiens, Harmonizome dataset GEO Signatures of Differentially Expressed Genes for Gene Perturbations

Study: GDS4962
Link: http://www.ncbi.nlm.nih.gov/geo/query/acc.cgi?acc=GDS4962
Set type: gene perturbation
Association: gene-gene associations by differential expression of gene A following perturbation of gene B
Measurement: gene expression by microarray

Increased expression (232):
A2M, ANOS1, AQP1, ARHGAP29, ARHGAP35, ARSA, ARSJ, ASIC1, BACH2, BBOX1, BBS7, BCORL1, BEGAIN, BHLHE40, BNC2, C1D, CA12, CACNA1S, CACNA2D2, CAMK2N1, CCL2, CCL20, CDH13, CFI, CHAT,
CHODL, CHST2, CIB2, CLIP3, CLTA, COL11A1, COL1A2, COL6A3, COLEC12, CORO2B, CORO7, CRABP1, CRABP2, CRAT, CRISPLD2, CRYAB, CSGALNACT1, CTSF, CTSO, CXCL12, DACH1, DACT1, DENND4B, DFFA, DHX32,
DIO3, DKK1, DLK1, DMTF1, DPYD, DRAM1, DSP, EDN1, EDNRA, EHD3, EHD4, EIF1, ELL, EPAS1, EPOR, EVL, F2RL2, FAM114A1, FAM3A, FAP, FBN1, FGL2, FHL1, FILIP1L, GALR3,
GAS2, GBP2, GCNT1, GEM, GFPT2, GPC3, GPRC5A, GPX3, GSN, GUCY1A2, HLA-F-AS1, HSPA6, HTRA1, IBSP, IER3, IFITM1, IGFBP5, IGFBP7, IHH, ITGA10, ITGA4, ITGA8, JAM2, KANSL3, KBTBD4,
KCNQ4, KDR, KIF5C, LEFTY2, LGALS3, LGI2, LIF, LINC01963, LMCD1, LMO2, LNPEP, LOC100286895, LOC103344931, LOX, LPCAT4, LPL, LRCH4, LRP10, LRRC17, LRRC32, LSAMP, LTBP1, MANBA, MAP7, MARCHF3,
MATN2, MCF2L, MECP2, MED13, MGLL, MGP, MME, MMP10, MMP2, MTUS1, MYLK, NAAA, NBL1, NEDD9, NID1, NLGN1, NNMT, NR4A2, NUAK1, NUPR1, OPTN, ORAI3, OSMR, P3H2, P4HA2,
PAMR1, PAOX, PCDHB6, PDGFRL, PDLIM1, PDZD2, PHLDA1, PICK1, PIK3CD, PLAT, PLAU, PLK2, PLSCR4, PLXNC1, PPIC, PRKAG2, PRKCD, PRL, PTGER1, PTH1R, PTN, PTPRE, PTX3, RASL11B, RFTN1,
RGS16, RGS20, RGS4, RNF44, RPL41, RPL8, RTN1, S100A13, S100A2, SAT1, SCRG1, SELENOP, SERPINE1, SERPING1, SLC11A1, SLC14A1, SMAD5-AS1, SMAP1, SNAI2, SNED1, SPARCL1, SPOCK1, SPP1, SPRY1, SRPX,
STARD5, STC1, STMN3, STON1, SUCLG2, SULF1, SYNE3, TDO2, TFPI2, TGFB1I1, TGFBI, TGFBR3, THBS4, THSD7A, TMEM121, TMEM53, TNFSF15, TNFSF18, TNFSF4, TRIL, TSC22D4, UROD, USP33, USP4, VCAM1,
VCAN, VLDLR, VPS35, WDR82, WIPI1, ZNF614, ZNF821

Decreased expression (245):
ADCY9, ADGRG2, ADO, APC2, APLP1, ARHGAP19, ARHGDIB, ARVCF, ASF1B, ATAD2, ATP8B3, AUNIP, AURKB, BATF, BCL11B, BDKRB1, BIRC5, BLM, BTF3, BUB1B, CAMKK2, CASZ1, CCDC6, CCNA2, CCNB1IP1,
CD3E, CDC20, CDC45, CDC6, CDCA3, CDCA8, CDK3, CDKN3, CDT1, CENPA, CENPE, CENPM, CEP55, CEP72, CHGB, CIT, CMKLR2, CPB2, CPLANE2, CTNS, CYB5R1, CYP46A1, DCLRE1A, DERL2, DGAT1,
DHX58, DKK2, DLG2, DLGAP5, DNA2, DPF1, DPT, DYNLRB1, DYRK1B, E2F8, ELF3, EPB41L4B, EPN1, ERCC6L, ESPL1, EXO1, F11R, FANCI, FGGY, FOXM1, FRMD8, GADD45G, GAS6, GBA1LP, GCNT3,
GDF3, GGPS1, GINS2, GINS4, GPATCH2L, GPR137, GSDMB, GSTM5, GYG2, H2AC14, H3C8, HAND2-AS1, HHLA1, HJURP, HMMR, HOOK1, HOXA6, HSF4, HSFX2, HTR4, IL22RA1, IPO13, KDM4D, KIF15, KIF23,
KIF2C, KIF4A, KLRK1, KNTC1, KTN1, L3MBTL1, LDAF1, LGALS9, LILRB3, LIM2, LOC100127972, LYL1, MAP2K3, MAP3K10, MAP7D1, MAPK1, MCM10, MCM3AP, MCM9, MFSD6, MIA, MKI67, MMADHC, MMP11, MNS1,
MPP2, MST1, MTMR9, MUC6, MYBL2, N4BP2L2, NCAPG, NCAPH, NCKAP1L, NCR1, NEIL3, NEK2, NEU3, NFE2L3, NINL, NONO, NPHP1, NPY1R, NUDT1, OIP5, OR7E156P, ORC1, OSGIN2, OTUB2, PADI2,
PBK, PCDH8, PCMT1, PDE7B, PHF20L1, PHF8, PIMREG, PIP, PKMYT1, PKP1, PLK1, PLLP, PLPPR3, PODXL, POLE2, POLQ, POU1F1, PPIL2, PPP1R1A, PPP2R3A, PRELP, PRIM1, PRKCB, PRR7, PSTPIP1,
PTCH2, RAD54L, RAI1, RAP1A, RASSF4, RBM8A, REC8, RECQL, RENBP, RFC5, RFX5, RHOD, RHOH, RIN1, RNFT2, RPL21, RPL26, RPL32, RPL36AL, RPS10, RRM2, SERPINB8, SH3TC2, SLC12A5, SLC17A7,
SLC17A9, SLC25A46, SLC26A10P, SLC27A3, SLC66A3, SLC6A9, SLC7A8, SLPI, SPAG5, SPC25, SQOR, SSH3, STAT4, STIM1, SUV39H2, TAC3, TACC3, TAPT1, TBC1D30, TCN2, TG, THAP9-AS1, TINAGL1, TMEM8B, TMF1,
TNFRSF1B, TNIP3, TRIP13, TRPV1, TSNAXIP1, TSPAN8, UBFD1, UBN1, UBP1, UNC93B1, USP32P2, USP8, XYLT2, YBX3, ZBTB16, ZBTB43, ZC3H12A, ZNF239, ZNF248, ZNF528
